# CPD002 MCF7 6H-primaquine diphosphate-10.0

Organism: Homo sapiens
Source: Enrichr library LINCS L1000 Chem Pert
Set type: genes differentially expressed after treatment with a drug or compound
Resource: https://clue.io/

Up-regulated or higher (47):
ADH7, AP1M2, ARHGAP19, ARHGAP22, ARHGAP32, ARHGAP33, ASXL2, ATP2B1, AZGP1P1, BICD2, BLTP1, CAD, CAPZA2, CD86, CD8A, CLDN7, CLEC7A, CLOCK, CROCCP3, DICER1, DLG5, EIF5A, EPS8L1, FPR1, HBB,
HMOX1, ID4, IGHMBP2, KLK13, KNL1, MYO1F, NR1I2, PHC1, PIK3R4, PLEKHH3, PPAN, PTK2B, SMYD3, TRIM3, ZNF783, ZNF79, ZNHIT2, ZNHIT6, ZRSR2, ZSCAN12, ZSCAN16, ZYX

Down-regulated or lower (32):
- CCDC40 (coiled-coil domain 40 molecular ruler complex subunit)
- RNASEH2A (ribonuclease H2 subunit A)
- PLP1 (proteolipid protein 1)
- SLC22A1 (solute carrier family 22 member 1)
- EDA2R (ectodysplasin A2 receptor)
- ABCA5 (ATP binding cassette subfamily A member 5)
- NFIB (nuclear factor I B)
- CHCHD7 (coiled-coil-helix-coiled-coil-helix domain containing 7)
- SSTR3 (somatostatin receptor 3)
- CALM1 (calmodulin 1)
- ASPH (aspartate beta-hydroxylase)
- PLXNA1 (plexin A1)
- SLC25A13 (solute carrier family 25 member 13)
- PLS3 (plastin 3)
- RETREG2 (reticulophagy regulator family member 2)
- FUBP1 (far upstream element binding protein 1)
- DNAH3 (dynein axonemal heavy chain 3)
- C6orf62 (chromosome 6 open reading frame 62)
- SLC38A6 (solute carrier family 38 member 6)
- ELK1 (ETS transcription factor ELK1)
- DCP1A (decapping mRNA 1A)
- DAXX (death domain associated protein)
- DCPS (decapping enzyme, scavenger)
- CR2 (complement C3d receptor 2)
- C2CD2 (C2 calcium dependent domain containing 2)
- PLXDC1 (plexin domain containing 1)
- CCDC33 (coiled-coil domain containing 33)
- SPINK2 (serine peptidase inhibitor Kazal type 2)
- RGS5 (regulator of G protein signaling 5)
- SIKE1 (suppressor of IKBKE 1)
- CHRNG (cholinergic receptor nicotinic gamma subunit)
- CDH2 (cadherin 2)
